Set: Norrie Ndp Patient-Derived Glioblastoma GSE128255 2
Species: Homo sapiens
Database: Enrichr library RNAseq Automatic GEO Signatures Human
Study: GSE128255
Set type: genes differentially expressed between conditions of a GEO RNA-seq study

Up-regulated or higher (250):
MICU3, CBLB, PBX3, SLC38A9, KLF6, PRKAR1A, NDFIP2, VMA12, PSAP, IRF9, DDIT3, TOM1, ZGLP1, VPS11, FAM228B, ETNK1, MTO1, SLC2A3, PRSS27, SLC3A2, TM7SF2, LAMP1, ZNF197, RNF139, MYL12A,
RTN4, ABHD18, BAK1, RAB2B, HEXA, DNAAF9, AL354822.1, SLC38A7, MTFR1L, TSPAN6, APH1B, VPS26A, SLC7A11, GUF1, ATG16L1, BLCAP, VPS36, DDHD2, UBR3, BNIP3L, LMBR1L, CTD-2369P2.10, IMPG2, ZC4H2, PRDX3,
ZNF319, RHBDD2, SESN2, CCDC136, PTPN1, MARK3, C18orf32, MXD1, TMEM59, PHF20L1, OXSR1, FAM169A, MIER2, BLOC1S4, PPP1R15A, DESI1, RETREG2, CHM, NECAP1, KLC1, MUS81, PNMA1, LRSAM1, CPT2, INSIG2,
HYCC2, GTF2A1, PIGCP1, ELOVL4, COPS4, DEDD2, PIP4K2B, GPR180, GABARAP, TMEM62, AK6, CSNK1G3, PCNX2, SMG1P2, TMEM9B, MAPRE3, FLVCR1, TOLLIP, ZNF780A, MYNN, SNX16, LCOR, UBE2B, RELCH, CHAC1,
SLC35E2B, RNF170, KSR1, ERCC5, PLEKHM1, MTMR9, TAF11, HIPK1, WHAMM, SNX25, PIP4K2C, COMMD8, SCAND3, AGO4, PER1, RNF38, JKAMP, NAP1L5, NECAP2, SACM1L, ALG9, ABCD4, CAMTA2, UBALD1, N4BP1,
SERINC3, FSCN2, NEDD4, THUMPD2, PDIK1L, LDAH, ZBTB5, EPB41L1, MTRF1L, PUDP, ARSA, UCHL3, MFAP3, KIFC2, IDS, SNX27, TMEM132A, GPHRB, HEATR5B, PTPRK, IREB2, DNAL1, TCP11L1, AASDHPPT, RP11-465B22.3,
DIRC3, GSKIP, RAD17, DICER1, ATP6V1H, SCN9A, CAPN7, RNF10, BORCS7, RCE1, CYP2R1, RNF114, MKNK2, SLC25A51, MORN4, CCDC126, TECPR1, CREBRF, LIPA, CDC37L1, NKAPD1, CPEB4, SERINC1, SENP2, PTPRN2,
LEMD2, TMBIM6, FSD1L, ZCCHC3, TSLIG3C, TMEM25, KLHL18, OCIAD1, HDIP1, ZNF271P, RAB5A, PTBP2, FAM219A, UBE2V1, MFSD8, SLC9A8, DNHD1, YARS1, AGL, RNF7, ZFYVE26, TMCC2, C3orf38, KCTD13, ZNF654,
BEST3, BBS10, LRRC56, ANKRD13C, CRY2, GOLGA7, LYSMD4, GALC, SLC26A1, CLEC4A, VAMP2, SOS2, ZNF23, C2orf68, UQCC6, CD164, AFTPH, ZMYM5, KAT2B, SLC35F6, DSTYK, THAP6, ATXN1L, LCA5, FBXL15,
PDZD11, SMDT1, TLCD5, MAP3K10, RB1CC1, RP11-514P8.6, GFM1, SMG1P5, ANKRD12, CCT6A3P, ARL8A, FBXL12, CCNC, MOAP1, CCT6A2P, PCYOX1L, ITFG1, ATP6V1G1, NARS1, SEC11A, MCCC1, MATCAP2, ZNF586, STX12, SNRNP27

Down-regulated or lower (250):
ACACA ADAM10 ADIPOR2 AGO1 ALG10 ANP32E APOBEC3B ARFIP1 ARHGAP11A ARHGEF39 ASAP1 ASIC1 ATG4C AURKB BCL2L12 BCLAF1 BLTP2 BRCA1 C18orf54 C1orf35 C21orf58 C5 C6orf89 CALD1 CALR
CASC3 CBR4 CCDC117 CCDC18 CCNA2 CCND3 CDC20 CDCA2 CDCA3 CDK19 CDK2 CDK2AP1 CENPP CENPW CEP128 CEP152 CEP55 CEP57L1 CEP85 CHEK1 CHTF18 CIP2A CIT CKAP2L COL2A1
COX20 CPSF7 DDX18 DDX19A DEPDC1 DHTKD1 DHX37 DIAPH1 DLAT DLG5 DUT ECT2 ENC1 ERCC6L EWSR1 FAAP24 FAM199X FANCD2 FANCG FANCM FBF1 FOXM1 FOXO3 FSAF1 G3BP2
GALNT7 GAS2L3 GEN1 GINS4 GLIS2 GLUD1 GMPPB GPD1L GPD2 GTF2E2 GTF2H3 H2AX H2AZ2 H3-3A H3-3B HAUS4 HBS1L HIRIP3 HMG20B HMGB1 HMGN1 HMGN2 HMGXB4 HNRNPA2B1 HPS3
HS2ST1 HSP90AB1 HSP90B1 IFNAR2 ILF2 IPO11 IQGAP3 KAT2A KAT6A KAT6B KHDRBS1 KIF14 KIF15 KIF20B KIF23 KIF24 KNL1 KNSTRN KNTC1 KPNA3 KPNB1 LETM1 LMNB2 LMO7 MBD4
MELK MEX3D MGME1 MRE11 MRPL47 MRPS27 MSH6 MTFR2 MTX3 NBDY NBN NCAPD2 NCAPG2 NEDD1 NEIL3 NEK2 NFATC1 NID1 NIPSNAP2 NSD2 NT5C2 NT5DC2 NUCLEOLIN NUDT1 NUP37
OCRL OTUD4 PAPOLA PEBP1 PES1 PGRMC2 PHF19 PKN3 PLAT POLA2 PPP6R3 PRPS2 PRR11 PSMB5 PSMC3IP PTBP1 QRSL1 RAB6A RBMXL1 REEP4 RFC2 RFC5 RMI1 RNF26 RP11-423H2.1
RP11-673C5.1 RPA1 RPA3 RPL7L1 RPRD1B RRM2 S1PR3 SEL1L SETD7 SGO1 SHCBP1 SIRAL1 SIVA1 SKA3 SKP2 SLC24A1 SLC29A1 SLC30A9 SLC35A4 SLC39A10 SLC44A2 SLF1 SMC2 SMC4 SNRPA1
SREK1 SRPRB SSRP1 SUFU SUPT16H TACC3 TADA2B TAF5L TBC1D15 TBC1D31 TCEAL9 TCF20 TCOF1 TDRD3 TEDC2 THAP12 THOC3 THRAP3 TJP1 TMEM11 TMEM167A TMEM69 TRAF3IP2 TRIM14 TRIP13
TRMT5 TSR3 TUBA1B TUBGCP3 TUSC2 TXNRD1 UBQLN4 UBXN6 USF3 USP22 USP33 VEGFB VMA21 WBP11 WDHD1 XRCC2 XRCC3 XRCC5 YES1 ZCCHC17 ZDHHC20 ZFP36L2 ZNF148 ZNF639 ZWILCH
